Set: Ketogenesis Metabolically Γδ Visceral GSE137073 1
Species: Mus musculus
Database: Enrichr library RNAseq Automatic GEO Signatures Mouse
Study: GSE137073
Set type: genes differentially expressed between conditions of a GEO RNA-seq study

Up-regulated or higher (250):
Dpysl3, Cdc25b, Pgap1, Ctc1, Ccl7, Ern1, Ldlrad4, Cip2a, Slc35e4, Fstl1, Acot9, Glipr2, Ralgds, Xrn2, Nxnl2, Dmtn, Sptan1, Pdlim7, Dnah12, Aqp3, Matn2, Zfp831, Plec, Palm, Carhsp1,
Ehd3, Ppp4c, Lrrc75b, Zc3h12c, Nupr1, Cryba4, Wdr26, Mtnap1, Cpe, Abi3bp, Agap1, Cd79b, Ripor2, Gna15, Abtb2, Prr5l, Fbxo27, Steap3, Cpt1a, Kif20a, Adam8, Cyp2j9, Slc6a9, Idh3g, Trgc1,
Erbb2, Zfp61, Arap3, Klrk1, Gtf2h4, Cnp, Ehd1, Ywhah, Tmeff2, Klhl6, Gpr146, Klf2, Brme1, Npnt, Atp1b3, Supt4a, Rhbdf2, Wdr25, Ugt1a7c, Ccr1, Cd55, Slc15a3, Il17a, Tmem59, Lsp1,
Stac2, Cd48, Rasa3, Ccr6, Rtkn, Srms, Cry1, Mcub, Zfp52, Map4k2, Bcas1, Arhgef10l, Pcyox1l, Fmo2, Stmn2, Edem2, Lxn, Kif23, Agpat4, Cdc42, Pygb, S1pr1, Klk8, Asf1b, Fmod,
Poglut3, Galnt6, 1500009L16Rik, Fam222b, Tmem163, Fgf1, Fam20a, Endod1, Agtrap, Zfp966, Mtmr14, Iqgap2, Plxdc1, Krt28, Gm9949, Fkbp1a, Racgap1, Brca1, Mtmr7, Stip1, Gm11346, Gprin3, Hsd3b7, Oaf, Crybb1,
Rfx1, Stom, Plin2, Idh3a, Glipr1, Dck, Anp32b, Prr13, Runx2, Supt16, Blk, Slc25a20, Cmah, Eya3, Ssbp3, RP24-560O24.2, Cdc14b, Fut7, Nid1, Rnf144a, Dhx16, Trib2, Galk2, Nhsl2, Slco2a1,
Arpc5, Cmtm7, Fam124b, Sdcbp2, Rom1, Mcm6, Scart2, Syt11, Itgb4, Nucb2, Ggt1, Chd9, Pycard, Ccr10, Dpt, Slc1a5, Klf11, Gm6863, Cd320, Itgae, Phf11b, Pcsk7, Ipcef1, Cdc42se1, Rassf3,
Abitram, Havcr2, S100a10, Acsbg1, Psmd1, Nccrp1, Endou, Uba3, Timp2, Samhd1, E2f2, Apc, Dmkn, Gnpda1, Crip1, Nacc2, Ccdc71, Ostf1, Unc119b, Fam117b, Dnaja4, Myo1f, Smpdl3a, Rnpep, Crmp1,
Ints6l, Ttc39c, Myadm, Mapk6, Krt19, AI467606, Tppp3, Rmc1, Nme2, Bcas3, Ovol2, Itgb1, Hexb, Gpr18, Cd247, Gsta4, Naga, Prss36, Nfu1, Myo1g, Septin5, Mal, Dtx1, Tagap, Hsbp1l1,
GM20388, Lgals3, Pdlim1, Spon2, Ncor1, Zbtb8a, Smo, Mmp25, Rasgrp2, Scpep1, Nfatc3, Nrp1, Niban2, Spn, Atrnl1, Tbc1d2, Qprt, Cpm, Zfp433, Wwtr1, Irf6, Plekhb2, Pdia5, Rnf149, Lgals3bp

Down-regulated or lower (250):
B3galt5, Prdx6, Stox2, Pxdc1, Ccnd2, Tpbg, Izumo4, Ptpn9, Gpr157, Tmem106c, Selenon, Chpt1, Bhlhe40, Rps27, Eif4g3, Gadd45b, Ppp1cc, Fhl3, Dipk2a, Zfp644, Gnaz, Pag1, Ifngr2, Fus, Zbtb10,
Flrt2, Ppp3cc, Cwc25, Apmap, Cmtm6, Aph1b, Sh2b1, Slc41a2, Rab11fip1, H2-Q7, H2-Q5, Irak3, Ptgs2, Lrp4, Basp1, Myc, Calb1, Btg2, Ncoa3, Kdm5d, Slitrk2, Hhex, Mbnl1, Erap1, Kyat3,
Slamf1, Mmp9, Ctsw, Tnf, Slc39a2, Cxcl2, Gm14308, Gm9443, Nap1l3, Ints2, Snx18, Serinc3, Sulf2, Tusc3, Edaradd, Marf1, Ormdl3, Pim2, Il2ra, Rab27b, Dock10, Cul9, Dlst, Gan, Stat1,
Drap1, Ffar2, Lif, Abcb1b, Mideas, Hsd17b7, Tm7sf3, Tubb2a, Hk2, Mylip, AW822252, Ubl3, Cxcl10, Zfp12, Cxcr3, Rbpms2, Sptssa, Usp42, Gm7389, Acp6, Acvr2a, Tiparp, Npffr1, Gstp1, Ivd,
Sord, Tent4b, Ddx23, Abca5, Ifnar2, Rcbtb2, Cdkn1a, Phkg1, Nabp1, Cstb, Asb1, Bcl2, Hivep3, Tnfrsf18, Lmo4, Spry1, Gvin2, Stk32c, Errfi1, Tmem154, Bhlhe41, Ahdc1, Igtp, Vars1, Fasl,
Klkb1, Slc37a1, Rnf24, Irak2, Ppp1r15a, Cd164, F2r, Socs2, Dusp4, Slc16a6, Il12rb2, Rnf2, Samtor, Prkacb, Brpf1, Cebpb, Siah2, Crim1, St6gal1, Csrnp1, Isca1, Mycn, Fdft1, Orc1, Klrb1b,
Ppp1r10, Tmem87a, Serpinb9, Xkr6, Rnf130, Cirbp, Hipk3, Gsto1, Gimap4, Mdfic, Tbx21, Neurl3, Plau, Tob2, Ier5l, Socs3, Chchd7, Gm19087, Ogfrl1, Irf8, Ifngr1, Kbtbd11, Cish, Tasp1, Tnfsf11,
Narf, Coro2a, Pigyl, Dusp5, Rrad, Gm45234, Tnfaip3, Fgl2, Rbm24, Oat, Prickle1, Adgrl1, Spty2d1, Rps25, Phlda1, Rasgef1b, Cnr2, Junb, Ap4e1, Tuba8, Gimap3, Rapsn, Denr, Cenpl, Gadd45g,
Isy1, H2-K1, Rgs2, Boll, Mex3c, Insig1, Tmem176b, Slc11a2, Efhd2, Dbp, Pdp2, Ramp3, Sik1, Rbm3, Bbof1, Tmem63a, Dennd2d, Osgin1, Lamp1, Paip1, Tef, Wbp1, Lpcat2, Nr4a3, Nfkbid,
H2-Q6, Grtp1, Arl5b, Fndc5, Gbp6, Serpina3f, Plxdc2, Gbp2, Ano10, Sema4c, Serpina3g, Tmem243, Evi5, Zbtb38, Ramp1, RP23-296K6.1, Ctcfl, Pim3, Maff, Calca, Tuba4a, Rorb, Il5, Ly75, Ppp1r3b
